Gene set: PRKAA1 knockdown 96h HEPG2
Species: Homo sapiens
Database: Enrichr library L1000 Kinase and GPCR Perturbations
Set type: genes differentially expressed after knockdown, knockout, mutation or overexpression of the named gene
Resource: https://clue.io/

Up-regulated or higher (300):
ABCC2, ABCG1, ADAM22, ADAMTS5, ADD2, ADPGK, AFM, AJAP1, AKR1C4, ALMS1, ALOX12B, ALOX15B, AMELY, AMT, ANG, AOAH, ARHGEF11, ARID4B, ASIC3, ASMT, ATG10, ATP6V0A2, ATP6V1G2, ATXN2, BIN2,
BMP8A, BMPR1A, BUD31, C22orf46P, C4BPB, C8A, CALHM2, CARF, CASKIN2, CASP2, CASP5, CASP8, CBLN1, CBX8, CC2D1A, CCL16, CCL5, CD101, CDK13, CDK5R2, CFAP70, CHRNB2, CIITA, CIRSR, CLIP1,
CNGB3, CNNM2, COX7A2, CPEB3, CPPED1, CR1, CTIF, CYP11A1, CYP2A7P1, CYP2C9, DCTN3, DENND2D, DNPEP, DTNB, EDRF1, EEF1A1, EEF1G, EIF1B, EOGT, EOLA1, EOLA2, EPB41L4A-DT, ERICH1, F13B, F2,
F2RL3, FAABTP, FAM120C, FAM184A, FAM89B, FASTKD2, FAT2, FBXL18, FBXW4P1, FDXR, FJX1, FLJ21369, FMR1, FOXB1, FOXD1, FOXD2, FSTL4, FUT2, FUT3, FZD7, GALR1, GAS2, GCN1, GEMIN7, GFOD1,
GHR, GMPPA, GNPAT, GOLGA4, GPR50, GRAMD1B, GRIA3, GSTK1, H2AC17, H2BC3, HCN2, HESX1, HLTF, HNF4A, HNF4G, HOXB5, HS3ST3B1, HSD3B2, HTR5A, IDH3G, IFNA6, IKZF1, IL17A, IL22, IL3,
ING1, JAK2, KBTBD2, KCNA10, KCND2, KCNJ14, KCNK12, KIAA0319L, KIF14, KIF25, KIR2DL5A, KLF8, KLHDC8A, KLHL1, KRT16, KRT6A, LBX1, LECT2, LHCGR, LOC100130741, LOC100508797, LOC400084, LOC51145, LOC729799, LPAR3,
LUZP2, MADD, MAFK, MAGI1, MAPKAPK5-AS1, MBD2, MBL1P, MCF2, MED24, MEOX2, MKRN3, MTMR10, MTRF1L, NAA35, NDUFB6, NEU2, NEURL1, NKX2-5, NRG2, NTRK3, NUP155, NUP54, OTUB1, P2RX3, PADI4,
PAK5, PAPOLG, PCDHA2, PCNX2, PCSK7, PECR, PHC3, PIGO, PIK3R4, PIKFYVE, PIPOX, PKD1, PLCB2, PLCH1, PLPP1, PMS2P2, POLR2A, POLR3B, POLRMT, POM121, PPM1A, PPP1R12B, PRC1, PSMD11, PSMD5,
PSME3IP1, RALGPS1, RASGRP2, RBFA, RBM26, RBM4B, REV3L, RFPL2, RFPL3, RHBDL1, RHO, RHOA, RNF216, ROS1, RPL13A, RPL23A, RPL24, RPL27, RPL30, RPL35A, RPL37, RPL37A, RPL41, RPL7A, RPL9,
RPLP1, RPS10, RPS12, RPS13, RPS18, RPS19, RPS23, RPS24, RPS29, RPS4X, SACK1E, SCAI, SCIN, SCN11A, SCN7A, SCNN1G, SCTR, SERPINA5, SFI1, SHISAL1, SHOX2, SIGLEC1, SIGLEC7, SIRPG, SLC13A2,
SLC1A4, SLC22A3, SLC49A3, SMAD6, SMIM14, SPI1, SPTBN2, STIL, STIMATE, TBC1D17, TBX6, TCF12, TDRD7, TEDAR, TEP1, TEX28, TFCP2, TIMM23, TMEM41B, TMEM53, TMEM94, TMPRSS15, TPSG1, TPT1, TRAF3IP3,
TRAPPC8, TRD, TRIM31, TRIM62, TRPC4, TTLL5, TUBA3C, TUBB3, UCP1, UGGT1, UQCR11, VENTX, WDR25, XCR1, ZBTB7A, ZFAND5, ZFP2, ZIC4, ZNF133, ZNF224, ZNF280B, ZNF292, ZNF334, ZNF408, ZNF7

Down-regulated or lower (300):
CTDSP1, CPA4, ASB1, B4GALNT1, RNASE1, UBE2W, USP21, ARMCX5, UBQLN3, EXOSC7, VAMP4, RGL2, MRPL48, TMPRSS5, GIN1, RRP7A, DENND5A, WWC1, DECR1, GSE1, TTI2, NAA80, HRH1, HERC3, STAM2,
HLA-DRB6, OSBPL10, AAK1, FAM66D, MYO9A, IQGAP1, GREB1L, MRAS, FAS, RORB, MBNL2, ALS2CL, PELP1, TMEM59L, ST3GAL2, PNOC, RASSF8, RPL22, EGOT, RABL3, MITF, DELE1, PIGL, LOC100506469, NSMF,
PRKAR1A, ERCC8, PRAMEF11, DDHD2, ERAP1, TRIM23, KRCC1, BACE1, TNP1, NEUROD4, ZNF222, NACA2, TNFRSF21, BRF1, HTR1D, SLC39A9, WWTR1, TSPAN15, CARM1, OTUD4, GADD45B, PARVA, DUSP3, WSB1, CAMK2N1,
SMG8, TIPRL, LIN7A, URGCP, DDX19A, SMAD9, MYL12A, CADPS2, WIZ, DOCK5, GLO1, AK1, P2RX5, SRM, HIRIP3, CRTC1, GPR107, NOL9, CD44, TCP1, CRLF2, CD63, OR5I1, PTPN9, MGAT4C,
FXYD1, FNDC8, MPL, SRI, KCNMB3, YWHAZ, RPS7, SHCBP1L, UBE2L6, FGF23, ZNF35, MAP3K10, ZNF223, PTPN11, SH3PXD2A, RNF121, PHLDA2, BLZF1, CHRDL1, SERPINF1, PIN1P1, EDC3, MCPH1, CSTF2, PRB3,
BBS7, DUS4L, CORT, IFT88, NUDT6, TSR2, KLHL26, LRRC19, XRCC4, RECQL5, CENPB, NHLH1, OR1A1, OPN3, ACTA1, DPY19L4, PEX26, SLC14A2, NEMF, VRK2, PXDN, GADD45GIP1, SLC16A6, KIF2A, PUS3,
MED15, SH3TC2, DAO, PRKACG, CLTC, TUBA1A, TTC27, SLC7A8, UFSP2, JADE2, HSPA12A, RPS6KB2, RAN, HUS1, ANP32E, PHF20, AASS, TIMM50, EPYC, WWP2, HIVEP3, ADAM20, AARS1, STUM, FN1,
MRPS18C, TMEM214, AP1M2, ABL2, ABHD8, SLC13A4, FIP1L1, CD40LG, COA1, CRY2, SNHG20, PPP2CB, EDDM3B, RENBP, USP32, TRMT1, APP, TPST1, ZNF280A, UTP18, AP2A2, VPS52, HNRNPC, NABP1, LOC100507284,
RIT1, FOXRED2, HYAL3, PTGES2, RASA1, ZNF202, USP5, CBX5, SCARB2, PFDN2, DOCK1, LTB, KCNMB2, ARIH2, STARD8, IKBKB, IBA57, SLC6A4, PXN, HSPE1, GLYAT, PISD, NOP16, SNUPN, SNAP23,
ZNF286A, DUSP13B, PHLDA1, CHCHD3, RPE, CLEC4E, UBR5, APTX, HYI, ZNF391, SLC18A2, NFS1, YY2, DNAJB4, POP1, BIRC5, HLA-DRB4, EIF5A2, STAU2, MBTPS2, WARS2, ARL2BP, MMP19, FKBP10, ZKSCAN3,
IRS4, ORC5, PKDREJ, PSMD2, CHD4, POM121L9P, TSR1, IPO4, POLDIP3, CYB5R3, S1PR1, CCL22, NVL, ZNF276, TYMS, DAPK2, DCP2, STYXL1, DLC1, AZIN1, PUM3, NCKIPSD, ATXN7L1, ADRB3, FLJ20712,
TCP11, ARSB, CNNM1, ACSBG2, ZNF343, GMNN, XPO4, CCDC30, ARHGEF12, NENF, ZC2HC1C, FECH, SRPX2, N4BP3, KIF1C, PDE2A, ANKRD7, SLC6A5, PDE8B, DCLRE1B, HRAS, CNMD, GABARAPL2, SLC68A1, KCNAB2
